Organism: Homo sapiens
Source: Enrichr library L1000 Kinase and GPCR Perturbations
Set type: genes differentially expressed after knockdown, knockout, mutation or overexpression of the named gene
Resource: https://clue.io/

Up-regulated or higher (300):
RPIA, MOCOS, KRT35, TLX1, SNRPB2, TECPR2, RNF17, ACP1, SIDT1, IFT54, CAPN11, RABEP1, TIMM17A, YY2, IKZF1, SLC9A3, SLFN12, ADRA1A, ST20, KIF3A, CD247, LY6E, NKX2-1, EXTL3, RFXAP,
CSNK2A1, ARL5A, VCPIP1, GIT2, BTRC, MAGEA6, LCP2, ATG13, FLJ11710, RNF25, ZBTB14, RARA, PMS2P2, NR2F6, HLCS, KLF17P1, CES1P1, H4C7, ASMT, ARMC9, NFATC3, NALF2, HOXD12, NPHP1, RAX,
LOC100294145, LRRC8D, LOC100287590, GNPDA1, SRSF5, ENTPD7, MYH11, DBF4B, GABBR2, ADTRP, DYNLT1, RMND5A, NUP188, MAPK4, DGKG, ZFY, SUPT5H, SPAG8, ADAMTS12, TAS2R13, FAM120C, ANKRD53, CHI3L2, IER3, CSNK1G1,
RFX7, FCAR, ZNF512B, H2BC12L, GBX1, DOT1L, FBXO3, GPR68, HEXA-AS1, MCFD2, AKAP8L, AIRIM, CFAP43, BAIAP2, ZIC4, C9ORF38, DRC11, HERC4, SPACA1, ATP6V1F, FOLR1, RIMS2, FSTL4, TGFBR1, NOVA2,
TRIM52, TNXB, ZCWPW1, KCNQ4, PRKCG, SLC4A5, TTC22, LOC100130331, DNAH7, NEU2, TMSB10, MR1, PSMB1, OBI1, WFDC8, ZNF551, MRM1, CDH22, ETS1, TSHZ2, CYP2W1, PSG7, QTGAL, ADAM7, TIMM22,
GRIK4, CEBPE, TINAGL1, H4C13, KCNQ2, MAPKAPK5-AS1, USP24, HIGD1B, SATB1, MBD5, ARHGAP17, TOR1AIP1, TUT1, TMEM186, ADGRG3, PHEX, CEP43, SLC9A5, HP, UBE2D3, SEC14L4, MRPS18C, SPEF1, GIMAP4, ICAM3,
FBXW10B, ZER1, AVPR2, ARHGDIG, CFAP70, LRRN2, CIAO1, HDAC3, CDK13, NR6A1, DCUN1D2, CCDC144A, TNKS2, NACA, MUC7, MAFK, CNTNAP1, PGLYRP1, ASAP3, PIGB, DRD1, ZNF224, TPK1, RFC1, C11orf21,
C3orf36, CRYBA4, DENND3, RHBDL1, KEAP1, FOXD3, NR3C1, CHRNA10, PHAF1, TMEM144, RHBG, ABI2, FERMT1, ADRB3, CNOT4, SNUPN, TRAPPC6A, IFITM3, KIF25-AS1, SLC6A11, POR, NUP98, SPAG11A, ZNF79, SMR3A,
INTS1, DDX23, MMP25, PDAP1, RPUSD2, SNRNP200, PDK3, EYA3, KMT5A, EIF4E2, LOC220077, TBX6, POLR2J4, DAGLA, CD163, PIK3C3, DYNLL1, OR1D2, NUBPL, APOBEC3F, MAGEA3, DGKQ, HSD17B1, WRAP73, TCP1,
ANGPT2, CRLF2, ARRB2, GOLGA6A, ZNF174, IQSEC3, SLC67A2, FES, SIRT7, ID2B, ADAMTS3, MYL12B, PDHX, KRT3, FBXO11, NKX6-1, FAM182A, MATN3, TAF9B, MAP3K6, SIRPG, RUNDC3A, HLA-DRB6, ZNF768, QRICH1,
MRPL4, TEX12, C10orf95, CRYGD, PRKCE, TOR1A, KANSL3, DRD3, SLC24A1, LSS, KCNMB2, MKKS, CYP2A7P1, MAPKAP1, TNFRSF10D, GTPBP1, HBP1, EPX, ETAA1, CNGB1, FOXL1, PPP4R4, TMEM177, URB2, CHERP,
PSMD9, DDX51, CBX4, ABO, CEP135, FBXL15, BCL2, RESF1, DEPDC5, GCGR, FZD9, SNTB2, P2RX3, LCN1, SLC6A7, CEACAM4, DTX2, MYT1, IGSF9B, ADRA1D, PTGS2, SLC22A7, ORM1, FLJ11292, XRCC3

Down-regulated or lower (300):
DOCK1, GLRA1, MAP3K3, GAPDH, POLG2, ATXN10, PTPN21, ZFHX4, KCNJ10, RNF8, MYO5A, GATD3, ZNF35, RXRB, IL7, MLEC, MEFV, SSX3, MSI1, ARMCX6, KIAA0586, MADD, SLC8B1, RSPH14, RPS27,
COLEC10, TBC1D22A, EGF, ZFP36L1, ARGLU1, PSMD10, ARHGEF10L, PRO2012, GRM7, NUBP2, PDGFD, DDX41, PAOX, SLC17A7, NRDC, PYGL, TSR2, MGST3, ERG28, SLIT3, PACS1, TTC38, LOXL1, PMP2, CCDC90B,
FAT1, PRKG1, DELE1, OR6A2, DCT, AQP6, RAP2B, C9, AAGAB, CYTH3, CEPT1, SLC11A2, TPT1P8, TRMT13, RPH3AL, APOC4, IL12B, INSL6, FAM66D, KIF3C, EAF2, PAK1IP1, OAZ2, ZNF586, LOXL2,
ZNF41, PDCD1, GPRIN2, KBTBD11, ZNF250, SEMA6A, OR7A17, ACTG1, LINC03124, SLC41A3, PCBP3, CSN1S1, WRNIP1, MTHFD1, GMCL1, DNAJC6, NUTF2, KRT83, CD93, RER1, FOLH1, CYB5R3, ACTR1B, THAP1, MEA1,
PRCP, TEX41, CLN5, MVP, NDUFB7, ZNF654, PLCH1, HNRNPR, TMEM63A, ICA1, COL8A1, C14orf132, EMC1, CEMIP2, CACYBP, SAMD4A, AKR1B10, PPP2R5E, SCAP, COLQ, ITGB5, WNT6, PYHIN1, GOLGA8H, ABI1,
ITIH4, SHARPIN, ANTKMT, TTC17, DDAH2, ST3GAL6, HIPK3, NUDT15, MMD, PLOD3, SLITRK5, TM9SF2, HS3ST1, TCL6, PAX4, GH2, EIF5B, RNASET2, UGT2B4, TMEM151B, VSIG10, LIMD1, SLC30A4, TMCO1, BBS7,
NOX3, CSN2, PLLP, DRD4, RPS23, HCN4, GOLGA5, PSMD8, CLDND1, LINC01963, POU2F3, H2BC13, SPX, SH3TC2, TERT, TRPM3, CSTF2, PIDD1, DOCK5, DCP2, DPY19L1, CSNK1G3, ARL6IP4, CLIP4, WDTC1,
PPM1F, OPN1SW, TMED7, ATP1B4, TAAR3P, ITGB1, SNAP91, PNLIPRP1, MTMR3, FGF1, PLEKHS1, RPS6, MC3R, RPS20, UBE2D4, ZNF783, HNF1A, NUFIP1, CASKIN2, MIS18A, SOX30, CAMK1G, PPP1R3A, ZNF324, TSC22D2,
RUSC2, ARSJ, MORF4L1, TYRP1, ALDH6A1, PDGFB, SETD4, SLC25A16, ABCC9, GINS3, ARAP1, FAM168A, NPY4R, PRORP, ENSA, DOP1B, NAT10, ZNF225, COQ3, TRMT5, JAG1, HABP2, HMGN2, GUCY1A2, OPN3,
ARPP19, CALCOCO2, EXOC6B, LALBA, IL21, TCP11, BLVRA, CFAP46, RPL6, PAXBP1, IFT56, TACC1, KCNJ13, CDH20, PGGT1B, KRT84, BIN1, ID2, BUB1B, LBX1, RAP2A, DUS2, NECAB3, RFNG, STX12,
GCM1, ZNF280B, ATP2C1, TRIM44, ATP5MF, LAMA5, C1orf216, PDE4D, RAP2C, PTCD3, C1orf35, PFKL, IFNA17, UQCR10, FRMD4B, CTPS2, PRDM9, QKI, IL9, WASHC4, SLC35B1, SLCO1B1, ZNF205, NPPB, MAP2K1,
ZSCAN12, RAD51D, MID1IP1, STK38, MAT2A, PLPP1, CDK2AP2, MAP4, LUZP1, TRDN, AREG, RPS3A, VCPKMT, GUCY2F, CCNJL, CTRL, RPL37, GREM2, LRTM1, CRYGB, RFPL3, CALCR, NPDC1, S100A7, WAS

Gene set: BCKDK knockdown 96h HA1E
